# Benproperine (phosphate)_LS 180

Organism: Homo sapiens
Source: Harmonizome dataset Tahoe Therapeutics Tahoe 100M Perturbation Atlas
Set type: drug perturbation
Association: gene-drug perturbation associations by differential expression of gene following drug perturbation
Measurement: gene expression by RNA-seq

Benproperine (phosphate) perturbation in LS 180 cell line (Tahoe Therapeutics)

Increased expression (100):
- HSP90AA1 (heat shock protein 90 alpha family class A member 1)
- VCL (vinculin)
- NPSR1 (neuropeptide S receptor 1)
- MUC6 (mucin 6, oligomeric mucus/gel-forming (gene/pseudogene))
- GRIN2B (glutamate ionotropic receptor NMDA type subunit 2B)
- CD55 (CD55 molecule (Cromer blood group))
- MBNL1 (muscleblind like splicing regulator 1)
- MUC5AC (mucin 5AC, oligomeric mucus/gel-forming)
- GREB1L (GREB1 like retinoic acid receptor coactivator)
- PHLDA1 (pleckstrin homology like domain family A member 1)
- POTEF (POTE ankyrin domain family member F)
- SLC35F3 (solute carrier family 35 member F3)
- PDLIM5 (PDZ and LIM domain 5)
- PSD3 (pleckstrin and Sec7 domain containing 3)
- MYO1E (myosin IE)
- PITPNC1 (phosphatidylinositol transfer protein cytoplasmic 1)
- PCBP2 (poly(rC) binding protein 2)
- ASPH (aspartate beta-hydroxylase)
- FAT1 (FAT atypical cadherin 1)
- EGFR (epidermal growth factor receptor)
- SLC38A2 (solute carrier family 38 member 2)
- FLNB (filamin B)
- ERRFI1 (ERBB receptor feedback inhibitor 1)
- TMSB10 (thymosin beta 10)
- NALF1 (NALCN channel auxiliary factor 1)
- CEACAM5 (CEA cell adhesion molecule 5)
- NAB1 (NGFI-A binding protein 1)
- NFAT5 (nuclear factor of activated T cells 5)
- BCAT1 (branched chain amino acid transaminase 1)
- LPP (LIM domain containing preferred translocation partner in lipoma)
- RNF217 (ring finger protein 217)
- TPM4 (tropomyosin 4)
- MAML3 (mastermind like transcriptional coactivator 3)
- SLC2A1 (solute carrier family 2 member 1)
- RCOR1 (REST corepressor 1)
- RPS12 (ribosomal protein S12)
- EXT1 (exostosin glycosyltransferase 1)
- ZSWIM6 (zinc finger SWIM-type containing 6)
- SLCO1B3-SLCO1B7 (SLCO1B3-SLCO1B7 readthrough)
- CATSPERB (catsper channel auxiliary subunit beta)
- ACTG1 (actin gamma 1)
- KRT8 (keratin 8)
- GLS2 (glutaminase 2)
- LGALS3 (galectin 3)
- PDE4D (phosphodiesterase 4D)
- F3 (coagulation factor III, tissue factor)
- PPP3CA (protein phosphatase 3 catalytic subunit alpha)
- PARD3 (par-3 family cell polarity regulator)
- ALCAM (activated leukocyte cell adhesion molecule)
- PDIA3 (protein disulfide isomerase family A member 3)
- FBXO11 (F-box protein 11)
- USP53 (ubiquitin specific peptidase 53)
- ENO2 (enolase 2)
- GPR39 (G protein-coupled receptor 39)
- SNX9 (sorting nexin 9)
- DIAPH1 (diaphanous related formin 1)
- PPP2R2A (protein phosphatase 2 regulatory subunit Balpha)
- MUC5B (mucin 5B, oligomeric mucus/gel-forming)
- PTPRK (protein tyrosine phosphatase receptor type K)
- LAMA4 (laminin subunit alpha 4)
- MARCHF3 (membrane associated ring-CH-type finger 3)
- CLOCK (clock circadian regulator)
- ARHGAP29 (Rho GTPase activating protein 29)
- SVIL (supervillin)
- ANXA3 (annexin A3)
- FOSL1 (FOS like 1, AP-1 transcription factor subunit)
- B4GALNT3 (beta-1,4-N-acetyl-galactosaminyltransferase 3)
- PSMD14 (proteasome 26S subunit, non-ATPase 14)
- MUC17 (mucin 17, cell surface associated)
- INTS6 (integrator complex subunit 6)
- CALB1 (calbindin 1)
- GRB10 (growth factor receptor bound protein 10)
- ITGA2 (integrin subunit alpha 2)
- TES (testin LIM domain protein)
- PCDH9 (protocadherin 9)
- TPM3 (tropomyosin 3)
- PICALM (phosphatidylinositol binding clathrin assembly protein)
- ECT2 (epithelial cell transforming 2)
- S100A6 (S100 calcium binding protein A6)
- SLC5A3 (solute carrier family 5 member 3)
- VCAN (versican)
- DCBLD2 (discoidin, CUB and LCCL domain containing 2)
- TFF1 (trefoil factor 1)
- GATAD2A (GATA zinc finger domain containing 2A)
- MPRIP (myosin phosphatase Rho interacting protein)
- PTPRB (protein tyrosine phosphatase receptor type B)
- SIK3 (SIK family kinase 3)
- LRCH1 (leucine rich repeats and calponin homology domain containing 1)
- SLMAP (sarcolemma associated protein)
- NABP1 (nucleic acid binding protein 1)
- NPM1 (nucleophosmin 1)
- SAMD5 (sterile alpha motif domain containing 5)
- EPS8 (EGFR pathway substrate 8, signaling adaptor)
- YWHAH (tyrosine 3-monooxygenase/tryptophan 5-monooxygenase activation protein eta)
- TRAM1 (translocation associated membrane protein 1)
- MGAT5 (alpha-1,6-mannosylglycoprotein 6-beta-N-acetylglucosaminyltransferase)
- KRT18 (keratin 18)
- SPTAN1 (spectrin alpha, non-erythrocytic 1)
- MRPS6 (mitochondrial ribosomal protein S6)
- MYH14 (myosin heavy chain 14)

Decreased expression (100):
- HSPA5 (heat shock protein family A (Hsp70) member 5)
- GAPDH (glyceraldehyde-3-phosphate dehydrogenase)
- SLC12A2 (solute carrier family 12 member 2)
- PTMA (prothymosin alpha)
- MDM2 (MDM2 proto-oncogene)
- HSP90B1 (heat shock protein 90 beta family member 1)
- RNF43 (ring finger protein 43)
- TNFRSF10B (TNF receptor superfamily member 10b)
- CEMIP (cell migration inducing hyaluronidase 1)
- SLC7A11 (solute carrier family 7 member 11)
- DSCAM (DS cell adhesion molecule)
- SCD (stearoyl-CoA desaturase)
- NDRG1 (N-myc downstream regulated 1)
- H1-0 (H1.0 linker histone)
- GPHN (gephyrin)
- GOLGA4 (golgin A4)
- TNS4 (tensin 4)
- PRSS3 (serine protease 3)
- KDM3A (lysine demethylase 3A)
- HDLBP (high density lipoprotein binding protein)
- RRBP1 (ribosome binding protein 1)
- FAM13A (family with sequence similarity 13 member A)
- TGFBR2 (transforming growth factor beta receptor 2)
- MON2 (MON2 regulator of endosome-to-Golgi trafficking)
- OGA (O-GlcNAcase)
- TPT1 (tumor protein, translationally-controlled 1)
- NEBL (nebulette)
- FTH1 (ferritin heavy chain 1)
- PCDHB16 (protocadherin beta 16)
- AP3B1 (adaptor related protein complex 3 subunit beta 1)
- BTBD9 (BTB domain containing 9)
- CD44 (CD44 molecule (IN blood group))
- KLF3 (KLF transcription factor 3)
- PAN3 (poly(A) specific ribonuclease subunit PAN3)
- NFIA (nuclear factor I A)
- KDM7A (lysine demethylase 7A)
- RBM39 (RNA binding motif protein 39)
- HSD17B12 (hydroxysteroid 17-beta dehydrogenase 12)
- PNISR (PNN interacting serine and arginine rich protein)
- CANX (calnexin)
- GCC2 (GRIP and coiled-coil domain containing 2)
- PRELID2 (PRELI domain containing 2)
- ANXA2 (annexin A2)
- TRIM2 (tripartite motif containing 2)
- EPCAM (epithelial cell adhesion molecule)
- AGR2 (anterior gradient 2, protein disulphide isomerase family member)
- ARFGEF2 (ARF guanine nucleotide exchange factor 2)
- PIGR (polymeric immunoglobulin receptor)
- TTC3 (tetratricopeptide repeat domain 3)
- ITPR2 (inositol 1,4,5-trisphosphate receptor type 2)
- GDF15 (growth differentiation factor 15)
- CD46 (CD46 molecule)
- PDIA4 (protein disulfide isomerase family A member 4)
- GNAQ (G protein subunit alpha q)
- PTPRE (protein tyrosine phosphatase receptor type E)
- CADPS (calcium dependent secretion activator)
- RHPN2 (rhophilin Rho GTPase binding protein 2)
- ARHGAP5 (Rho GTPase activating protein 5)
- AHNAK (AHNAK nucleoprotein)
- CDH17 (cadherin 17)
- RPLP1 (ribosomal protein lateral stalk subunit P1)
- NF1 (neurofibromin 1)
- DERA (deoxyribose-phosphate aldolase)
- ONECUT3 (one cut homeobox 3)
- WDR45B (WD repeat domain 45B)
- ARHGAP32 (Rho GTPase activating protein 32)
- ACTN4 (actinin alpha 4)
- SHROOM3 (shroom family member 3)
- SPTBN1 (spectrin beta, non-erythrocytic 1)
- MBD5 (methyl-CpG binding domain protein 5)
- CALR (calreticulin)
- GCLC (glutamate-cysteine ligase catalytic subunit)
- ATXN1 (ataxin 1)
- PRAG1 (PEAK1 related, kinase-activating pseudokinase 1)
- LOC112694756 (uncharaterized LOC112694756)
- AKAP9 (A-kinase anchoring protein 9)
- MARCHF6 (membrane associated ring-CH-type finger 6)
- RPL34 (ribosomal protein L34)
- TNKS (tankyrase)
- SERPINB5 (serpin family B member 5)
- ABHD17C (abhydrolase domain containing 17C, depalmitoylase)
- BRWD1 (bromodomain and WD repeat domain containing 1)
- ARF1 (ARF GTPase 1)
- BIRC6 (baculoviral IAP repeat containing 6)
- SCAF11 (SR-related CTD associated factor 11)
- ANK3 (ankyrin 3)
- TMTC2 (transmembrane O-mannosyltransferase targeting cadherins 2)
- PARP4 (poly(ADP-ribose) polymerase family member 4)
- KLF5 (KLF transcription factor 5)
- NIPBL (NIPBL cohesin loading factor)
- SREBF2 (sterol regulatory element binding transcription factor 2)
- TXNRD1 (thioredoxin reductase 1)
- EREG (epiregulin)
- EXPH5 (exophilin 5)
- PTPRR (protein tyrosine phosphatase receptor type R)
- SPRED1 (sprouty related EVH1 domain containing 1)
- ABLIM1 (actin binding LIM protein 1)
- ANKHD1 (ankyrin repeat and KH domain containing 1)
- SEC31A (SEC31 homolog A, COPII component)
- TM9SF3 (transmembrane 9 superfamily member 3)
